Organism: Homo sapiens
Source: Enrichr library L1000 Kinase and GPCR Perturbations
Set type: genes differentially expressed after knockdown, knockout, mutation or overexpression of the named gene
Resource: https://clue.io/

Up-regulated or higher (300):
KIAA0087, POLG, JMJD4, SORBS2, TRBC2, CRIP1, HS3ST3B1, ARHGAP35, MSH4, TAS2R9, DRICH1, TSC2, GTPBP1, MINAR1, LFNG, ABHD11, DIAPH3, GAS1, TSC22D4, PCDHGA9, LMO7, SCAF11, SSX5, GPX5, TMEM144,
TAF7L, YY2, ZMYND8, LIPF, PAICS, HAND2-AS1, ARSD, ASB8, MYO10, MTHFR, SPTLC2, PUS1, NPHP4, NOL12, PAX3, PMS2P4, IGFBP3, LAS1L, GJA9, KIAA1654, SPTBN5, DNAH17, HOXB6, ASMT, CCNT2,
FAM106A, ZNF287, THSD4, SLC25A3, SOX30, AIRE, MLNR, KCNMA1, HOXB5, NR1H4, GRIK3, LINS1, GADD45GIP1, EIF3F, TXNRD3, SFRP5, RLF, LDHAL6B, SPHK2, RARS2, WDR25, CCDC28B, PHEX, NAP1L4, FSCN1,
DNAJC15, CST8, FLJ20712, PAX1, PACSIN3, PFKP, AURKAIP1, TSKU, TSSK1B, TFEB, PRR16, TOX3, LOC284244, TLL2, C19orf73, ITGB3, ZIC4, TARBP1, CWC25, ANGEL2, DGKI, TTC21B, POU6F2, TBX19, FLJ21369,
FOLR2, POGLUT1, PRKY, UBE2D2, HRH4, ARPC5, CDKN2B, SEC61A1, SPACA1, AP4E1, ITGB8, ADCYAP1R1, SMARCD2, AK4, ARHGAP11A, SPATA1, FBXO9, ZNF460, PRDX2, ZNF442, NPBWR2, PIKFYVE, CD151, LDAF1, FAM53C,
MORC1, INSL6, AVP, NT5M, ULK4, POLR2J4, MUSK, NTN1, RASSF7, ETV6, CDIP1, L3MBTL1, CPLANE1, CENPI, COPZ1, EPYC, SRPX2, WTAP, CSTA, NME7, TRIM24, CUZD1, CRYBA1, PRKAA2, EXOSC4,
PIK3R3, TRIM16, TRPC5, PPP4R3B, DYRK3, RPP30, ZNF440, OR7A10, ALDOA, CYLC1, TSSC4, BRCA1, SPAG11B, MPL, HES2, NRL, BTN2A2, LINC00260, SKIC8, CHRNB3, DDX49, OSER1, CDK5RAP1, TAF4, FAM204A,
CSTF2T, MRPS11, RPE65, GINS2, PCDHGA11, CFAP46, EPCIP, TLR3, CRACDL, POLR3K, CLCN5, PSPN, FOXJ3, RPL23, RSPH14, ZFY, DKFZP434C153, PSG1, RNF17, TRGV5, VCX2, MRM3, ZNF154, MCF2, NR0B1,
FFAR3, DEFB126, KRT19P2, ADAM8, ARHGAP26, DIMT1, CALR, PDE5A, CLN6, TMED7, SNX17, ZCCHC4, CENPA, ZNF343, CCT8L2, TRAF4, BRDT, CCR10, SYT11, CATSPERB, NKRF, FZD7, ARL4D, FYN, CTAGE11P,
PHACTR1, LOC57399, NLE1, CEBPE, INTS9, PEF1, C1QL1, CUL3, WRNIP1, KCTD7, TTLL5, CSK, HTRA1, CDH22, BRD4, CDKL3, TBC1D30, SIL1, RASSF1, MUL1, ZFAND3, CATSPERG, LOC100499177, COG2, GABRQ,
ZNF335, TNP2, SIM1, HAUS5, LGALS13, CENPE, SLC5A4, CADM3, TPMT, FOXD3, AFG2B, IRS4, RPL5, GMEB2, ZBTB32, ST8SIA2, USP46, ASCL2, HCG4, EDC3, GPR135, ZNF234, CCNK, FCER2, GNB1L,
CRYBA4, SLC25A31, HCRTR1, TBCB, GP6, LOC730227, TSPAN2, LOC441204, SNX11, NDST1, RPS2P45, LY6G6E, CYP11A1, PAX2, RIT2, NPR1, GIPR, BLTP2, DARS1, PLAAT1, KLHL21, SZRD1, PIWIL2, DTNA, MC5R

Down-regulated or lower (300):
ABO, ACADVL, ACOT13, ACOT7, ACP5, ADAP2, ADARB1, AFF3, AKAP7, ALAS1, ANKRD11, ANKRD2, ANP32E, AP5Z1, APOL5, AQP6, ARHGEF16, ASIC4, ATP9A, B3GAT1, BAK1, BIN3, BMP4, BMP8B, BRF1,
BTD, BTRC, C2CD5, CA10, CASP5, CASQ2, CD40, CD58, CD8B, CDK13, CDK3, CDKL2, CDKN2A-AS1, CFAP410, CHST8, CIZ1, CLDN14, CLN3, CMAHP, CNGA1, CNNM3, CNTN2, COG4, CPED1, CPN1,
CPNE6, CPNE7, CRH, CROCC, CRTAC1, CTPS2, CTSD, CUL7, CUX2, CXCL9, CYP2W1, CYP4A22, DDR1-DT, DDX3X, DESI1, DGCR5, DHRS12, DHX16, DLEC1, DNAJB12, DNAJB14, DNAJC16, DNPH1, DOHH, DOLPP1,
DRD1, DUX4L8, DZIP3, EEF1AKMT2, EHHADH, EIF2B5, ENG, EPB41L2, EPHA7, ERC2-IT1, ETAA1, EXD2, FAM149A, FBP1, FCN2, FGF6, FNDC8, FOXE3, FOXH1, FOXP3, GABRG3, GCAT, GCGR, GIT1, GJA1,
GJD2, GLP1R, GNAI2, GPR4, GPR45, GPR63, GRIK5, GRIN2B, GRM4, GRM5, HAB1, HCFC1, HCN2, HERC1, HIP1R, HNF1A, HSD17B8, HTR3B, IDS, IGHMBP2, IGLV6-57, IL7, INTS3, IQSEC2, ITGAE,
ITSN2, JCAD, KCNA3, KCNA6, KCNMB2, KCNQ1DN, KCTD3, KHNYN, KIAA0513, KIF21B, KIFC1, KIR2DL3, KIR3DL3, KIT, KLF17P1, KLHL12, KLHL29, KRT32, L1TD1, LARS2, LAX1, LENEP, LILRB3, LIM2, LIN28A,
LINC00652, LINC01565, LMCD1, LOC100507630, LOC79999, LOC80054, LORICRIN, LUM, LYPLA2P1, MARCHF1, MARCHF6, MC1R, MCM3, MCM9, MCPH1, MDM2, MED20, MEP1B, MGC12488, MMP25, MRPS10, MTAP, MTFR1, MTSS2, MVP,
MXD1, MYO1D, MYO9A, NAT8, NBAS, NF1, NFE2L1, NHLH1, NKTR, NMRK2, NOS2, NOX5, NPDC1, NPPA, NR3C2, NRF1, NUBPL, NUP160, OPA1, OR2H1, OTOF, P2RX3, PACS2, PAOX, PBLD,
PCBP3, PCDHA9, PCDHB13, PCDHB6, PCYOX1, PDCD1, PEG10, PER1, PFKFB1, PHAF1, PHF8, PHTF1, POLR3E, PPARD, PPIC, PPME1, PRDM14, PSMD11, PSME2, PTGDR, PVRIG, R3HCC1L, RAB13, RAB2A, RAB3GAP1,
RAB6A, RAPGEF5, RDH14, RECQL4, RGS14, RHO, RNLS, RNPS1, RPS6, RUFY1, RUFY3, SCN2B, SDK2, SEMA4G, SH2B2, SIRT5, SLC13A4, SLC18A1, SLC19A2, SLC22A17, SLC34A1, SLC5A1, SLC5A3, SMAD6, SMC1A,
SMPD3, SNAI2, SNCG, SORCS3, SOS1, SOX5, SRPK1, STAU2, STRN3, STX4, SYN3, SYT1, TACR3, TAS2R8, TBC1D22B, TBX1, TBX5, TBX6, TBXAS1, TCF3, TDP2, TENT4A, THRA, THRB, TLX1,
TNPO2, TNXB, TRIM23, TRIM46, TRMO, TSPY1, TUBA8, UBAP2L, UBE2C, USP13, VAMP4, VIPAS39, VSIG10, WWP2, YIPF5, ZBTB17, ZKSCAN3, ZNF208, ZNF221, ZNF43, ZNF528, ZNF638, ZNF675, ZNF747, ZSCAN26

Set: VN1R5 knockdown 96h HA1E
